Organism: Homo sapiens
Source: Harmonizome dataset NIBR DRUG-seq U2OS MoA Box Gene Expression Profiles
Set type: drug perturbation
Association: gene-drug perturbation associations by differential expression of gene following drug perturbation
Measurement: gene expression by RNA-seq

Increased expression (214):
HHATL, CDPF1, MT2A, TIMP1, CD63, NNMT, TUBA1B, FAU, CCL4L2, CSF3, NME1, UPP1, RPL23, RPL35, UBA52, KRT17, GDF15, S100A2, TUBB2A, NDUFB9, KRTAP2-3, SDC4, RPS10, NDUFS5, UNCX,
RPL19, CCND2, RPLP2, COX5B, ATP6V0B, S100A6, SSR4, TUBA1A, KISS1, MT1E, RPS15, S100A11, COX4I1, RPS9, CXCL8, CCL4, RPS21, LGALS1, MYL12B, GADD45GIP1, GSTO1, COX6A1, UBL5, CCL3, BCL2L1,
SLC6A3, NME1-NME2, TMSB10, RPL37, NDUFA11, RNF181, HMGA1, PSMB3, PSMA5, PSMA7, COX7C, SYT4, NDUFS6, ISG15, RPS8, PFDN5, TUBB4B, NDUFB8, SNRPD2, RPS15A, TGM2, NECTIN4, NDUFC2, RPL11, OCIAD2,
POLR2F, SYTL3, NANS, UBC, LAMTOR2, RPS17, SUGCT, RPS19, RPL38, PHLDA2, PDLIM4, RPS27A, BAX, IGFBP1, BDKRB1, COX6B1, IL24, RPL37A, TPM2, RPS24, RPS7, NDUFB2, SSR3, SLC38A1, NDUFAF8,
PSMB1, RPL18A, PSMB7, RPL8, IFITM3, PSMB2, RPL22, NDUFA8, POMP, EBNA1BP2, TUBA1C, MIMS2, CSNK2B, UBB, CCL20, YWHAB, RPLP0, ELOB, RPS27L, UQCR11, C7orf57, PSME1, PSMB6, SAA2, SHC1,
RPL7A, ETV4, UROD, RPL27, RPLP1, TXNDC17, CCL2, SOD2, CCN2, RPL28, SZRD1, TSTD1, RPL34, RPL27A, GLRX, ATP5MC3, ADSL, BCL2A1, APRT, SNU13, REXO2, ANXA2, S100A10, TMBIM6, PCNA,
FRMD6, ATP5PF, ATP5IF1, RPS13, TNFRSF10B, MRPL51, POLR2L, ATP5ME, SLC25A37, BLVRB, RPSA, MICOS13, PFDN6, IER3, SERTAD1, NDUFB6, UQCRQ, RPS11, HSBP1, LAMTOR5, XAGE1A, RPS5, EXOSC4, KRT15, PHLDA3,
ZNHIT1, TMEM256, UTS2B, DDTL, RRAD, MFSD2B, MRPL52, DPM3, TMEM205, PRDX5, PSMD12, PFDN2, PSMA3, CST3, PSMB4, RACK1, DMAC1, GOLT1A, ARC, OVGP1, TNIP1, HRNR, RPS29, ATP5PO, MGST3,
NDUFB11, LRR1, MAP2K3, SEC61G, TNF, RPL41, PFN1, TOMM5, GADD45A, PINX1, TXNRD2, NDUFA13, KRT18, C12orf57

Decreased expression (159):
TPM1, DHRS2, UBE2C, TMSB4X, CENPM, TK1, CLPTM1L, TACC3, MARCKSL1, TPX2, KIF2C, BIRC5, TOP2A, CDCA3, NCAPD2, MAB21L4, MXD3, EDN2, CENPF, SLC25A1, KRT80, CDKN2C, MCM3, DTYMK, DNMT1,
CALB2, PIF1, COL1A1, MYH10, STIP1, ELAVL1, BUB1B, ZWINT, PPM1G, PPP2R1A, KIFC1, RRM2, AFG3L2, ARHGEF39, RHOBTB3, HNRNPD, HNRNPA2B1, CS, RNF187, EIF2AK1, PKM, PTMA, CDCA8, SUMO2, ACTG1,
SPARC, NUP188, KIF4A, EHD2, POLD1, PDLIM1, ARL6IP1, MELK, ESYT1, TLN1, MAGED1, HDLBP, STMN1, AURKA, VPS72, UBL4A, MYH9, PEF1, CPA4, KIF23, KPNB1, PLK1, VCP, HNRNPA0, EEF1A2,
SUV39H1, FSTL1, HMGB2, NONO, CKAP4, BMP4, USP5, PGM1, GADD45B, SNX17, TMEM37, CDC25C, SF3B4, KDM1A, WDR18, SMARCA4, PSRC1, KIF22, PDZD2, FANCD2, CRELD1, NUP62, GRIPAP1, PRC1, ATP6AP1,
SCD5, GABARAP, JMJD8, ANLN, ZNF580, EEF2, FKBP4, SIPA1, EXOC3, CKAP5, KNSTRN, PCBP1, CRABP2, AURKB, SEPTIN3, CKAP2L, CHD4, DPP3, SREBF1, MAP7D1, LOXL2, JUND, NSD2, CHURC1-FNTB, LOXL1,
IMPA2, ZMYM3, NCAPH, SNRPA, MUSK, STARD8, NME4, TEDC2, CLDN4, HCFC1, UGP2, UBE2I, DHRS4L2, SRSF2, TTI1, SSRP1, DHCR7, HAUS8, PIMREG, PPP1CA, SMTN, MAGEF1, CBX1, NEURL1B, NCAPG,
CBX2, TAGLN2, LRIG1, GSTM4, YWHAH, SACK1D, ZNF839, CYTH3, DLGAP5

Gene set: AD-58-PW17_0.01uM
Dose=0.01uM, Epothilone B, Apoptosis Inducers;Microtubule-Stabilizing Agents;Antimitotic Drugs targeting TUBB (Novartis, 448013)
Link: https://pubchem.ncbi.nlm.nih.gov/compound/448013
